# MGS696 Murine age2mo heart mdx v WT GSE16438

Organism: Mus musculus
Source: Enrichr library SysMyo Muscle Gene Sets
Set type: genes differentially expressed in disease samples or models against controls
Resource: http://sys-myo.rhcloud.com/

Down-regulated or lower (9):
Aspn, Egr2, Ereg, Pmaip1, Rgs1, Slamf7, Thbs4, Timp1, Tuft1

Study: GSE16438
